Organism: Homo sapiens
Source: Enrichr library LINCS L1000 Chem Pert
Set type: genes differentially expressed after treatment with a drug or compound
Resource: https://clue.io/

Up-regulated or higher (86):
AASS, ADK, AFF1, ALOX5AP, ANGEL2, AOX1, AP1M2, ASPH, ATP6V0A2, ATP6V1F, ATXN2L, BLOC1S1, BRF2, C2CD5, CALU, CAPZA2, CCL19, CCND2, CD55, CDH6, CDKN1C, CIB2, CLCNKB, CLN8, CTBP2,
CYP51A1, DAP, DCAF6, DCLK1, DMWD, DNASE1L1, DPT, DTNA, DYNLL1, EDA2R, EFHD1, EHD1, FUT9, GAS2, GNA11, GPI, GPRASP3, GZMK, HAVCR1, HNRNPH2, HTR5A, ITGA2, ITGA5, LDHC, LOC100506469,
LTBR, MIIP, MYO1F, NOSIP, NOX4, NPEPL1, NQO2, NRSN2, NRTN, NUBP2, PKLR, PLEKHH3, PLSCR2, PLXDC1, PLXNA1, PPP1R14B, REEP4, RFNG, RFPL2, RFX1, RNASEH2A, RPA1, RREB1, SERPINB13, SIGLEC8,
SLC29A1, SLC30A10, SOX11, SPICE1, SPINK2, SPPL2B, SRGN, TAOK2, TBC1D16, TCP10L3, WSB2

Down-regulated or lower (45):
ADI1 DAPK3 SOS2 ATP6V0A1 GRB10 ZWILCH ZNF862 GABRR2 APOC4 MARS1 ASGR1 ARL3 ZNF821 CA4 FAM13B SLC27A3 MPC1 CYLD MMP2 PRAF2 ECPAS CTSD ZSCAN2 FGFR3 ASGR2
HSPH1 EPS8L2 CHRNG GPR137 LRP10 AIMP2 GABBR1 CDH3 NPRL3 ZSCAN18 BID TUBB6 CHAC1 UBE2L6 BRCA2 TCP11L1 CDC40 ZWINT MELK RECK

Set: CPC007 A375 6H-BRD-K72307842-10.0
